Set: Quinidine
Species: Homo sapiens
Database: Harmonizome dataset DeepCoverMOA Drug Mechanisms of Action
Description: A cinchona alkaloid consisting of cinchonine with the hydrogen at the 6-position of the quinoline ring substituted by methoxy. (Chemical Entities of Biological Interest Ontology, CHEBI_28593)
Link: https://pubchem.ncbi.nlm.nih.gov/compound/441074
Set type: drug perturbation
Association: gene-small molecule associations by differential expression of gene following small molecule perturbation
Measurement: protein expression by mass spectrometry

High expression (99):
- CELSR3 (cadherin EGF LAG seven-pass G-type receptor 3)
- HMOX1 (heme oxygenase 1)
- NRM (nurim)
- FTL (ferritin light chain)
- CTNND2 (catenin delta 2)
- FTH1 (ferritin heavy chain 1)
- MYZAP (myocardial zonula adherens protein)
- TOR2A (torsin family 2 member A)
- SLC35A4 (solute carrier family 35 member A4)
- CD63 (CD63 molecule)
- SCAI (suppressor of cancer cell invasion)
- GCLM (glutamate-cysteine ligase modifier subunit)
- TSPAN3 (tetraspanin 3)
- NFKBIE (NFKB inhibitor epsilon)
- ENTPD7 (ectonucleoside triphosphate diphosphohydrolase 7)
- ZC3H6 (zinc finger CCCH-type containing 6)
- RAP1B (RAP1B, member of RAS oncogene family)
- LRRC49 (leucine rich repeat containing 49)
- NCOA4 (nuclear receptor coactivator 4)
- H1-2 (H1.2 linker histone, cluster member)
- ASTE1 (asteroid structure-specific endonuclease 1)
- G2E3 (G2/M-phase specific E3 ubiquitin protein ligase)
- TNFRSF10D (TNF receptor superfamily member 10d)
- SERPINE1 (serpin family E member 1)
- CERS6 (ceramide synthase 6)
- TMBIM6 (transmembrane BAX inhibitor motif containing 6)
- DDX11 (DEAD/H-box helicase 11)
- RPS6KA2 (ribosomal protein S6 kinase A2)
- DEAF1 (DEAF1 transcription factor)
- CEP57 (centrosomal protein 57)
- ZCCHC10 (zinc finger CCHC-type containing 10)
- MIEN1 (migration and invasion enhancer 1)
- HNRNPR (heterogeneous nuclear ribonucleoprotein R)
- SNX18 (sorting nexin 18)
- CELSR1 (cadherin EGF LAG seven-pass G-type receptor 1)
- TCEA2 (transcription elongation factor A2)
- SLC33A1 (solute carrier family 33 member 1)
- RAB30 (RAB30, member RAS oncogene family)
- F13A1 (coagulation factor XIII A chain)
- SIDT2 (SID1 transmembrane family member 2)
- MYH6 (myosin heavy chain 6)
- PKM (pyruvate kinase M1/2)
- ENPP5 (ectonucleotide pyrophosphatase/phosphodiesterase family member 5)
- MGA (MAX dimerization protein MGA)
- PLAU (plasminogen activator, urokinase)
- ZNF544 (zinc finger protein 544)
- AZIN1 (antizyme inhibitor 1)
- LSM5 (LSM5 homolog, U6 small nuclear RNA and mRNA degradation associated)
- SEZ6L2 (seizure related 6 homolog like 2)
- NACA (nascent polypeptide associated complex subunit alpha)
- ZNF669 (zinc finger protein 669)
- NBEA (neurobeachin)
- CLDN7 (claudin 7)
- CALM2 (calmodulin 2)
- TMEM259 (transmembrane protein 259)
- ZNF337 (zinc finger protein 337)
- PRKAG2 (protein kinase AMP-activated non-catalytic subunit gamma 2)
- CMC1 (C-X9-C motif containing 1)
- TMEM183BP (transmembrane protein 183B, pseudogene)
- MOCS1 (molybdenum cofactor synthesis 1)
- ADSS1 (adenylosuccinate synthase 1)
- SCARB2 (scavenger receptor class B member 2)
- TMEM168 (transmembrane protein 168)
- COMMD6 (COMM domain containing 6)
- ARL15 (ARF like GTPase 15)
- SLC7A11 (solute carrier family 7 member 11)
- MRPL35 (mitochondrial ribosomal protein L35)
- CEP44 (centrosomal protein 44)
- CLPTM1L (CLPTM1 like)
- SGMS1 (sphingomyelin synthase 1)
- PUM2 (pumilio RNA binding family member 2)
- TRMO (tRNA methyltransferase O)
- TRIM23 (tripartite motif containing 23)
- POLR2H (RNA polymerase II, I and III subunit H)
- CYP4V2 (cytochrome P450 family 4 subfamily V member 2)
- H1-5 (H1.5 linker histone, cluster member)
- NUDT6 (nudix hydrolase 6)
- MED10 (mediator complex subunit 10)
- TNFRSF21 (TNF receptor superfamily member 21)
- RELT (RELT TNF receptor)
- C4orf33 (chromosome 4 open reading frame 33)
- ABCC2 (ATP binding cassette subfamily C member 2)
- KLK7 (kallikrein related peptidase 7)
- CMC4 (C-X9-C motif containing 4)
- EPHX1 (epoxide hydrolase 1)
- RALGPS2 (Ral GEF with PH domain and SH3 binding motif 2)
- NFIX (nuclear factor I X)
- MTRES1 (mitochondrial transcription rescue factor 1)
- CBY1 (chibby 1, beta catenin antagonist)
- CCNDBP1 (cyclin D1 binding protein 1)
- OTUD6B (OTU deubiquitinase 6B)
- C3orf38 (chromosome 3 open reading frame 38)
- NLGN2 (neuroligin 2)
- SLC25A44 (solute carrier family 25 member 44)
- PCBP4 (poly(rC) binding protein 4)
- CYB5B (cytochrome b5 type B)
- BAK1 (BCL2 antagonist/killer 1)
- ARF3 (ARF GTPase 3)
- SAYSD1 (SAYSVFN motif domain containing 1)

Low expression (99):
- MICOS10 (mitochondrial contact site and cristae organizing system subunit 10)
- MYO15B (myosin XVB)
- ALAS1 (5'-aminolevulinate synthase 1)
- EIF3C (eukaryotic translation initiation factor 3 subunit C)
- SETD9 (SET domain containing 9)
- CHST3 (carbohydrate sulfotransferase 3)
- YPEL5 (yippee like 5)
- MRPL52 (mitochondrial ribosomal protein L52)
- DPP4 (dipeptidyl peptidase 4)
- SUPT7L (SPT7 like, STAGA complex subunit gamma)
- H2AC18 (H2A clustered histone 18)
- RABGGTB (Rab geranylgeranyltransferase subunit beta)
- COL14A1 (collagen type XIV alpha 1 chain)
- THAP9 (THAP domain containing 9)
- COA5 (cytochrome c oxidase assembly factor 5)
- ITGB5 (integrin subunit beta 5)
- H2BC26 (H2B clustered histone 26)
- CDC42SE2 (CDC42 small effector 2)
- VAMP8 (vesicle associated membrane protein 8)
- NME6 (NME/NM23 nucleoside diphosphate kinase 6)
- NDFIP2 (Nedd4 family interacting protein 2)
- STARD7 (StAR related lipid transfer domain containing 7)
- TIMM10B (translocase of inner mitochondrial membrane 10B)
- FAM20C (FAM20C golgi associated secretory pathway kinase)
- TIMM10 (translocase of inner mitochondrial membrane 10)
- TMSB10 (thymosin beta 10)
- CPEB3 (cytoplasmic polyadenylation element binding protein 3)
- THEMIS2 (thymocyte selection associated family member 2)
- ZNF561 (zinc finger protein 561)
- PI4KA (phosphatidylinositol 4-kinase alpha)
- CNBP (CCHC-type zinc finger nucleic acid binding protein)
- PET100 (PET100 cytochrome c oxidase chaperone)
- GPRC5B (G protein-coupled receptor class C group 5 member B)
- SGTB (small glutamine rich tetratricopeptide repeat co-chaperone beta)
- DDX46 (DEAD-box helicase 46)
- PIEZO2 (piezo type mechanosensitive ion channel component 2)
- COX16 (cytochrome c oxidase assembly factor COX16)
- ZNF511 (zinc finger protein 511)
- ZNF653 (zinc finger protein 653)
- LAMA2 (laminin subunit alpha 2)
- COX7A2 (cytochrome c oxidase subunit 7A2)
- ZNF174 (zinc finger protein 174)
- COX5B (cytochrome c oxidase subunit 5B)
- MBP (myelin basic protein)
- KMT2C (lysine methyltransferase 2C)
- TFR2 (transferrin receptor 2)
- ZMAT3 (zinc finger matrin-type 3)
- NIPA2 (NIPA magnesium transporter 2)
- ABCA3 (ATP binding cassette subfamily A member 3)
- RPGR (retinitis pigmentosa GTPase regulator)
- GON7 (GON7 subunit of KEOPS complex)
- SYNE4 (spectrin repeat containing nuclear envelope family member 4)
- KDF1 (keratinocyte differentiation factor 1)
- DST (dystonin)
- MICA (MHC class I polypeptide-related sequence A)
- ALKBH7 (alkB homolog 7, RNA demethylase)
- TP53I3 (tumor protein p53 inducible protein 3)
- OMA1 (OMA1 zinc metallopeptidase)
- CAND2 (cullin associated and neddylation dissociated 2 (putative))
- RAMAC (RNA guanine-7 methyltransferase activating subunit)
- ACTB (actin beta)
- ZYX (zyxin)
- TMEM184A (transmembrane protein 184A)
- TYRO3 (TYRO3 protein tyrosine kinase)
- UBE2L6 (ubiquitin conjugating enzyme E2 L6)
- PNKD (PNKD metallo-beta-lactamase domain containing)
- RNF126 (ring finger protein 126)
- DBNL (drebrin like)
- NR1D2 (nuclear receptor subfamily 1 group D member 2)
- VWA1 (von Willebrand factor A domain containing 1)
- TP53 (tumor protein p53)
- NR4A2 (nuclear receptor subfamily 4 group A member 2)
- FRS2 (fibroblast growth factor receptor substrate 2)
- ZNF146 (zinc finger protein 146)
- MISP3 (MISP family member 3)
- COX7A2L (cytochrome c oxidase subunit 7A2 like)
- BRD8 (bromodomain containing 8)
- LZTS1 (leucine zipper tumor suppressor 1)
- CNTNAP1 (contactin associated protein 1)
- MBIP (MAP3K12 binding inhibitory protein 1)
- KBTBD4 (kelch repeat and BTB domain containing 4)
- IREB2 (iron responsive element binding protein 2)
- TGOLN2 (trans-golgi network protein 2)
- THAP11 (THAP domain containing 11)
- MARCKS (myristoylated alanine rich protein kinase C substrate)
- NOLC1 (nucleolar and coiled-body phosphoprotein 1)
- GPRC5A (G protein-coupled receptor class C group 5 member A)
- HSBP1 (heat shock factor binding protein 1)
- BAIAP3 (BAI1 associated protein 3)
- DMWD (DM1 locus, WD repeat containing)
- HLA-B (major histocompatibility complex, class I, B)
- ZNF414 (zinc finger protein 414)
- MAFF (MAF bZIP transcription factor F)
- MDK (midkine)
- ASDURF (ASNSD1 upstream open reading frame)
- C19orf53 (chromosome 19 open reading frame 53)
- NEMP1 (nuclear envelope integral membrane protein 1)
- ENSA (endosulfine alpha)
- EED (embryonic ectoderm development)
